Set: IMPA1
Species: Homo sapiens
Database: Harmonizome dataset LINCS L1000 CMAP CRISPR Knockout Consensus Signatures
Description: inositol(myo)-1(or 4)-monophosphatase 1. This gene encodes an enzyme that dephosphorylates myo-inositol monophosphate to generate free myo-inositol, a precursor of phosphatidylinositol, and is therefore an important modulator of intracellular signal transduction via the production of the second messengers myoinositol 1,4,5-trisphosphate and diacylglycerol. This enzyme can also use myo-inositol-1,3-diphosphate, myo-inositol-1,4-diphosphate, scyllo-inositol-phosphate, glucose-1-phosphate, glucose-6-phosphate, fructose-1-phosphate, beta-glycerophosphate, and 2'-AMP as substrates. This enzyme shows magnesium-dependent phosphatase activity and is inhibited by therapeutic concentrations of lithium. Inhibition of inositol monophosphate hydroylosis and subsequent depletion of inositol for phosphatidylinositol synthesis may explain the anti-manic and anti-depressive effects of lithium administered to treat bipolar disorder. Alternative splicing results in multiple transcript variants encoding distinct isoforms. A pseudogene of this gene is also present on chromosome 8q21.13. [provided by RefSeq, Dec 2014] (NCBI Entrez Gene Database, 3612)
Link: https://ncbi.nlm.nih.gov/gene/3612
Set type: gene perturbation
Association: gene-gene associations by differential expression of gene A following perturbation of gene B
Measurement: gene expression by L1000 assay

Increased expression (250):
CXCL8, KYNU, MAL, ANXA1, ABLIM1, SLPI, FABP7, ATF3, PDE4B, DEFB1, OXA1L, SELL, HSPA1A, PADI2, RGCC, CXADR, DKK1, S100A9, HSPD1, SLC6A14, S100A7, COG7, S100P, ALOX5AP, GAP43,
FABP5, TCIM, TNFAIP3, DAZAP2, PLP1, PCSK1, HACD3, ELL2, TARBP1, LRRN3, AKR1B10, SLC2A3, RARRES1, KIF5C, SLC4A4, EXOC5, MYBPC1, DDX11, AQP3, NEBL, S100A8, ARID4A, DHRS9, ANXA3, CLDN10,
GNA13, KRT81, PEG3, HSP90AA1, TM4SF1, PI3, PSAT1, CD59, TACSTD2, LAMP3, F3, LCN2, NRN1, YIPF5, ADM, CHGB, GPM6B, SERPINA3, ABCG2, EGR2, BBOX1, ITM2A, TNFSF10, CRYAB, RNASET2,
TMEM230, TSPAN8, ETFB, CCL14, EIF5, MYO1C, ASS1, DNAJC12, RSL1D1, PMP2, IFIT1, SNHG32, ADPRM, RNF167, CDKN1A, CSGALNACT1, KLK10, PTP4A1, CTSS, TAGLN2, ESRP1, HACD1, SPRR3, SOX10, PFKP,
TREM1, TGFBR2, MCL1, AP1S1, CCNG1, POPDC3, LTF, MGAT4A, HSPA8, IPO7, CLDN7, MEN1, OPHN1, S100B, BHLHE41, PMAIP1, NMD3, VLDLR, CLDN8, PRNP, ACP1, CPD, FGF13, SCEL, TYRP1,
CHI3L2, BCAT1, ACTA2, CXCL5, CEMIP, PRKCQ, ASCL1, EDN3, IL6ST, IRS2, UQCRC2, CARHSP1, KLK6, CANX, PPP1R15A, AGPS, BAALC, CEACAM1, PRKCH, GLOD4, PIGP, CREM, ME2, MAP7, EFNA1,
B2M, SET, GDI2, PRPF4, KLF6, SH3GL2, VDAC2, STOM, GALNT12, RPRD1A, KPNA4, SGPP1, KLF4, CLCA4, HOMER1, SLC39A9, CCT4, UCHL1, FZD3, SCAMP1, SERPINB2, POLDIP2, MED6, HSPE1, COX4I1,
MRPS16, RGS10, ETHE1, BEX4, COG5, B3GNT2, DLST, TSPAN31, CASP10, OPTN, TMEFF1, MAP1LC3B, TRIM16, RBM34, RELB, SLC15A2, NPM1, STEAP1, LCP1, PNO1, GASK1B, SERPINB8, ATF6, SLC2A5, DNAJC6,
RALB, CCNB1IP1, CITED2, GABARAPL1, OAS2, AP1S2, CAPRIN1, AFF4, GYPC, SELENOT, SORD, TSPAN1, CDC42, HIPK3, PTHLH, RIPK2, NDFIP1, TDRD7, KRT7, MDH1, SLC7A11, PDZK1IP1, MAFF, CORO1C, ERAP2,
KCNJ16, RELN, LINC00623, STMN2, PTBP3, CCK, MT1F, CSTA, RNFT1, ATP6V1G1, FYB1, DCHS1, PLAUR, GABRP, IFI44, LGALS3BP, IFI27, RBMS1, GNAQ, MT2A, ERP44, KLK11, TOMM20, ATG5, ANKRD13C-DT

Decreased expression (249):
TPSAB1, JCHAIN, MMP1, COMP, AEBP1, METRN, POU2AF1, CCL19, ASPN, FBLN1, TGFB1I1, LOXL1, CD320, OLFM4, ELN, AMIGO2, COL6A2, EFNB2, SKIC2, RNASE1, EML3, PTK2, ADIRF, RAPSN, PLXNB2,
ANPEP, ESR1, ISYNA1, JAG1, MMP9, GNA11, CPA3, CXCL9, PFKM, GAS6, PDGFRA, SLC37A4, IGFBP2, PLEC, CTBP2, ZBTB18, COL16A1, TNS3, FAM3C, INTS1, PMP22, PLCB3, TSPAN4, ADAM9, STK26,
VCAM1, LTBP2, FGFR3, BGN, KANK2, SMAD7, THOC6, LRRC15, SPON2, FASN, ACSL5, CPSF1, MOK, CCNF, PPP1R3C, AKT1, ISLR, CLU, SLIT2, PNKP, SH3BGRL, TMEM158, ACADVL, NOTCH1, DEGS1,
MICALL2, TXLNA, EMP3, SDC1, COL14A1, SEMA3F, FBLN2, HEPH, EIF3B, SLC3A1, PDGFRB, SLC20A1, PDGFRL, DNMT1, PLTP, SMTN, TENT4A, PRRC2A, FZD2, TBC1D9, SLC4A2, SPINK1, ABCC5, NOTCH2, PAXIP1,
LY6E, LTBP4, CCDC92, TBCD, REG3A, ELAC2, SIDT2, MPRIP, DDAH1, DGKZ, CA12, GOLIM4, CBX6, ITGBL1, LRFN4, TBL1X, SQLE, SDC3, DPYSL2, PTP4A3, CILP, TSC2, EVA1B, RXRA, MET,
BCAT2, SMARCA4, GREM1, SDC4, CXCL14, MFAP2, COL11A1, SLC29A1, LMNB2, CTSK, FKBP11, SFRP4, AGRN, LAMB2, STK25, LSS, CYP27B1, VPREB3, AXL, INSIG1, DVL1, CHD4, MB, HMGB2, OLFML2B,
BRD4, MAEA, GMPR, MICAL2, TNK2, PLXNA1, RNF19B, GPNMB, KRAS, SERPING1, DSE, THY1, PDGFC, NME3, TRAF5, SNAI2, MPC2, MEIS2, NPEPL1, PLAT, ATG4B, CEL, PKD1, CENPT, ZBTB7A,
PLEKHM1, TUBGCP3, LDOC1, SYNE1, GPAA1, EPHX1, GTSE1, MEST, WDR13, KIAA0930, RBM10, COL5A1, DCAF15, CRISPLD2, MAN2C1, PHLDB1, PDGFA, SUN1, E4F1, GATA2, TYMS, COL10A1, ZCCHC14, NAXD, THAP12,
SEMA3C, CHKB, PDE4A, TBC1D16, PTK2B, PLXNC1, SAFB2, FARP1, HAUS3, REG1B, CD9, TMEM131, LAMA5, IGFBP1, CDH11, BAG6, PHTF2, MIOS, CROCCP2, SUV39H1, PTMS, MYBL1, PRKCZ, EHBP1L1, TOB1,
RNF6, RAP2A, DGAT1, PCGF3, SLC24A3, BICC1, CENPM, LAMB1, ANGPTL2, DPM3, IL7R, FGFR1, CCNG2, LUC7L3, JAG2, FAM53B, DKFZP586I1420, TSPAN12, REG1A, ANXA4, MSANTD2, ADAMDEC1, CYP1B1, NUSAP1
